Furosemide_COLO 205
Homo sapiens, Harmonizome dataset Tahoe Therapeutics Tahoe 100M Perturbation Atlas

Furosemide perturbation in COLO 205 cell line (Tahoe Therapeutics)

Set type: drug perturbation
Association: gene-drug perturbation associations by differential expression of gene following drug perturbation
Measurement: gene expression by RNA-seq

Increased expression (100):
TMC5 GCLC TSC22D1 IGFBP3 PHF3 N4BP2L2 SPATA13 TRIO SYNE2 FOS RAB7A LYZ TJP1 EPSTI1 GOLGB1 LOC102724023 FTH1 MBNL2 LPP ANXA2 MAP3K5 ZMYND8 STS B2M BICRAL
STAT3 ITGA6 AKAP13 EZR EPS8 AHI1 MAP7 GFPT1 LMO7 ELF3 TTC3 MYO1E NT5C3A BAIAP2L1 RAD51B MX2 ASH1L HSPA9 SSH2 ITPKC ERC2 SEC31A ATP11A ARIH1 SQSTM1
PABPC1 IGF1R NPSR1 AGAP1 CMPK1 SLC7A11 MCU SDC4 GMDS CTNNB1 SPAG9 NCEH1 MLPH TPM3 C6orf132 IMMP2L HLA-E RALGAPA2 LDLRAD4 ZHX2 TNFAIP3 ERO1A ERBIN MPHOSPH8 MX1
RBM47 VEGFA DIAPH1 NAMPT MUC20 PLA2G2A RABGEF1 ARHGAP26 SLC7A1 ALCAM USP54 SIPA1L1 RAB6A POU2F2 RAB11FIP1 JAK1 GNPDA1 LRRFIP1 CDK12 PPP1R15A AREG MACF1 JMJD1C SRRM2 F11R

Decreased expression (100):
DNAJC15 RNF43 HSP90B1 RUNX1 GAPDH TOP2A HSPA5 LRCH1 HCN1 DIAPH3 B4GALT5 MAN1A1 MKI67 RHOBTB3 INTS6 NRIP1 EFNB2 RPL35A CENPF RPLP1 ZDHHC20 SPATS2L TXNIP CYP3A5 LNX1
TMSB10 CD46 SNTB1 NDRG1 EHF ASPM RASSF6 TBPL1 NFAT5 HNRNPA2B1 RFC3 LURAP1L TNNC1 RPS24 SMC4 IFI27 CATSPERB SCD TPT1 RPS6 DUSP16 IFI6 MAP3K1 MGAT5 NCKAP5
IFNGR1 H1-0 B3GALT5 HNRNPH1 CD164 ANLN HIF1A HS2ST1 LUC7L3 ATAD2 RPS21 CERS6 ROCK2 FANCI NUCKS1 SORBS1 RBM39 STARD4 GNAS MLEC SMAD3 PTEN HMGB2 GRAMD2B PER3
ABLIM1 GBE1 WSB1 ZNFX1 CLTC FARP2 RPL30 USP12 RPL9 TNRC6B CALM3 COPB2 SGO2 LOC112694756 GPX2 BRIP1 TPI1 CKAP2 FNIP2 TUBB4B ARGLU1 ITM2B RSAD2 TUFT1 LDHA
